hnf4a 00000000 small intestine lof mouse gpl339 gds1915
Mus musculus, Enrichr library TF-LOF Expression from GEO

Study: GDS1915
Set type: genes differentially expressed after knockdown, knockout, mutation or overexpression of the named gene
Resource: http://www.ncbi.nlm.nih.gov/geo/

Up-regulated or higher (67):
- 1422319_AT
- Abtb1 (ankyrin repeat and BTB domain containing 1)
- Acot7 (acyl-CoA thioesterase 7)
- Acvr2b (activin receptor IIB)
- Adamts5 (ADAM metallopeptidase with thrombospondin type 1 motif 5)
- Afp (alpha fetoprotein)
- Angptl3 (angiopoietin-like 3)
- Appl1 (adaptor protein, phosphotyrosine interaction, PH domain and leucine zipper containing 1)
- Armc6 (armadillo repeat containing 6)
- Asb11 (ankyrin repeat and SOCS box-containing 11)
- Auh (AU RNA binding protein/enoyl-coenzyme A hydratase)
- Avpr2 (arginine vasopressin receptor 2)
- B3gnt8 (UDP-GlcNAc:betaGal beta-1,3-N-acetylglucosaminyltransferase 8)
- C1qtnf1 (C1q and tumor necrosis factor related protein 1)
- Calcoco2 (calcium binding and coiled-coil domain 2)
- Camkk1 (calcium/calmodulin-dependent protein kinase kinase 1, alpha)
- Cela3b (chymotrypsin-like elastase family, member 3B)
- Ch25h (cholesterol 25-hydroxylase)
- Chac1 (ChaC, cation transport regulator 1)
- Chrna6 (cholinergic receptor, nicotinic, alpha polypeptide 6)
- Cyp2d12 (cytochrome P450, family 2, subfamily d, polypeptide 12)
- D4Ertd117e (DNA segment, Chr 4, ERATO Doi 117, expressed)
- Dcaf5 (DDB1 and CUL4 associated factor 5)
- Dph7 (diphthamine biosynethesis 7)
- Eif2ak3 (eukaryotic translation initiation factor 2 alpha kinase 3)
- Elavl1 (ELAV like RNA binding protein 1)
- Emc10 (ER membrane protein complex subunit 10)
- Ercc2 (excision repair cross-complementing rodent repair deficiency, complementation group 2)
- Fcrl1 (Fc receptor-like 1)
- Gm15085 (predicted gene 15085)
- GM9817
- Gng3 (guanine nucleotide binding protein (G protein), gamma 3)
- H6pd (hexose-6-phosphate dehydrogenase (glucose 1-dehydrogenase))
- Il11ra3 (interleukin 11 receptor subunit alpha 3)
- Ints15 (integrator complex subunit 15)
- Kcna4 (potassium voltage-gated channel, shaker-related subfamily, member 4)
- Krt12 (keratin 12)
- Lce1a1 (late cornified envelope 1A1)
- Maz (MYC-associated zinc finger protein (purine-binding transcription factor))
- Msh2 (mutS homolog 2)
- Nek8 (NIMA (never in mitosis gene a)-related expressed kinase 8)
- Ntm (neurotrimin)
- Nudt5 (nudix hydrolase 5)
- Pax6 (paired box 6)
- Pcid2 (PCI domain containing 2)
- Pear1 (platelet endothelial aggregation receptor 1)
- Polr1b (polymerase (RNA) I polypeptide B)
- Polr2f (polymerase (RNA) II (DNA directed) polypeptide F)
- Polr3e (polymerase (RNA) III (DNA directed) polypeptide E)
- Pvr (poliovirus receptor)
- Rap1gap (Rap1 GTPase-activating protein)
- Reep5 (receptor accessory protein 5)
- Rhbdd3 (rhomboid domain containing 3)
- Rrh (retinal pigment epithelium derived rhodopsin homolog)
- Sema6c (sema domain, transmembrane domain (TM), and cytoplasmic domain, (semaphorin) 6C)
- Snrpc (U1 small nuclear ribonucleoprotein C)
- Spta1 (spectrin alpha, erythrocytic 1)
- St8sia2 (ST8 alpha-N-acetyl-neuraminide alpha-2,8-sialyltransferase 2)
- Stmn4 (stathmin-like 4)
- Tbcb (tubulin folding cofactor B)
- Tgm2 (transglutaminase 2, C polypeptide)
- Tnfrsf8 (tumor necrosis factor receptor superfamily, member 8)
- Trpc1 (transient receptor potential cation channel, subfamily C, member 1)
- Ugt3a1 (UDP glycosyltransferases 3 family, polypeptide A1)
- Vcan (versican)
- Vsig2 (V-set and immunoglobulin domain containing 2)
- Zfy2 (zinc finger protein 2, Y-linked)

Down-regulated or lower (87):
1426060_AT, 4930453N24Rik, Acox2, Adnp2, Adtrp, Alg13, Asnsd1, Atg5, Atg7, B3gnt2, Barhl1, BC147527, Brd8, Bsg, C76202, Cadps, Cct3, Cd55, Cdk5rap3, Cebpz, Cept1, Cnot4, Coro1c, Dnase1l1, Dpysl3,
Dync1i2, Eif3m, Entpd5, Erbin, Etv1, Fabp1, Fam117b, Fmo4, Folr2, Gbf1, Gclc, Git2, Gria1, Guca1a, Hdhd5, Hmgcr, Hsd17b11, Lactb2, Ldlr, LOC100504784, Lyz1, Med1, Mlph, Mmut, Mpnd,
Msl1, Mx2, Ndufs1, Nisch, Npn2, Nr1i2, Osbpl10, Pdzk1ip1, Pi16, Pla2g2a, Ppp2r5d, Prss3b, Qars1, Rbm28, Rps4x, Rwdd3, Scin, Sdsl, Slc23a1, Slc23a2, Slc25a13, Slc46a3, Slc52a2, Slc67a1, Slc7a8,
Sp1, Spice1, Strap, Stub1, Sult1b1, Synj2bp, Tfpi2, Tlx1, Tspan15, Tuba3a, Vax1, Vps29
